Set: CPC017 SKB 24H-siguazodan-10.0
Species: Homo sapiens
Database: Enrichr library LINCS L1000 Chem Pert
Set type: genes differentially expressed after treatment with a drug or compound
Resource: https://clue.io/

Up-regulated or higher (96):
ABCA6 ABCC10 ACKR4 ADCK2 ADORA3 ADRA1A ARHGAP28 ARHGAP33 BBS4 C10orf95 CA14 CACNA1I CENPS CLEC7A DEFB1 DICER1 DNAH9 DNAI2 DSC3 EIF5A ERC2 G6PC2 GCAT HAVCR1 HBB
HYAL4 IFNA2 INHBE L1CAM LAMB4 MMP1 MTMR8 NDUFS3 NOL7 NOP14-AS1 NOX4 NPEPL1 NPRL3 NPY4R NQO2 NUCB2 NUDT7 OPRM1 PALLD PLOD2 PLP1 PLS3 PLSCR2 PLSCR4 PLVAP
PLXDC1 PLXNA1 PLXNB1 PODXL POLR2J POLR3F POP5 PPP1R14B PRX REEP4 RFPL2 RFX1 RHOV RIMS2 RNASEH2A RPA1 RPL18 RPL31 RREB1 SERPINB13 SERPINB3 SFN SIKE1 SLC22A1 SLC26A1
SLC29A1 SLC30A10 SLC35E2A SLC38A6 SLC38A7 SLC3A2 SNAPC3 SOD2 SPINK2 SPN SPPL2B SQLE SRC SRGN SRPK3 SSTR3 TMT1A ZNF821 ZNF862 ZNF91 ZWILCH

Down-regulated or lower (87):
NPBWR2, ACAT2, TEAD3, COPS8, APRT, RBM6, MNAT1, ACOX1, DDX27, CACNB1, TRAPPC13, DBP, NTRK2, AFF1, FBXO9, CPS1, DPT, ARRB2, DNASE1L2, PROM1, GUF1, APOC4, FOXG1, NRF1, SSBP2,
MTCL1, LAMA3, HNRNPH2, ADAM17, ARHGEF9, GATA3, ADCY9, DGCR6L, UFM1, GNL3L, FSTL3, H2BC8, ASGR2, PTGDR2, B4GALT1, RBM15B, TOP2A, TAF4, APOOL, COPS7B, LAMB4, ABHD3, MAPKBP1, RARB, GRN,
MICALL1, CERS4, CHRNG, DYRK2, ANK2, ZNF783, CD55, USP1, HIKESHI, ALDH7A1, IKBKE, KNG1, BMP3, BAMBI, LSM14A, NALF2, NRIP1, BRD4, ZNHIT2, DFFB, CAPN10, HADHA, RAB27A, HMBS, ATG9A,
NUP133, HEPH, PMP22, ACAP1, BLVRA, CACNA1C, DRD1, ZNF10, ACTG1, PCLAF, CD3E, TOX4
